Perturbed factor: USF2 (DataSet_02_25)
Species: Homo sapiens
Database: KnockTF
Method: differential expression after knockdown or knockout of a transcription factor or cofactor; direction is not given

Most changed genes, in the source's order (500):
KRT78, DPP6, KCNQ2, CHRFAM7A, B3GALT5, PSD3, DPYSL5, PARVG, LILRB1, GRIK3, CHRNA3, PODN, SYT8, ESR1, MOG, NOS1, MPPED2, SRL, PROM2, PADI1, CD300LG, CHIT1, TRIM31, FAT3, LILRB4,
COL20A1, PRELP, DTX1, SCHIP1, RIMS4, ZNF462, ADA2, ISM2, SCNN1B, BCL11A, GRM4, SHE, MYT1L, CYP4F8, ADRA2B, KCNJ18, LRRC15, EFNA5, SLC22A6, KCNIP3, UMODL1, SLC34A1, EGFR, AP1M2, TAGAP,
NEFL, ATP6V1G2, RGS8, SLC47A1, ZHX2, CNDP1, HOXD3, TNS4, C1QL2, TMEM174, SLC6A10P, TMEM132C, HUNK, IGFBP2, ZNF423, ADAMTS15, PRTG, CRHR1, ABCG5, INMT, DPYSL3, CACNA1D, KCNH6, ROBO4, B3GAT1,
OR11A1, CTAG1B, STOX2, NANOS2, TBC1D29P, RASGRF1, B3GNT7, PTPN3, SMO, FOLH1, OR4D9, CD34, RGS6, MYO5C, AGXT, MUC6, MRO, RIMKLA, ITK, SNAP91, RET, CLEC5A, PRMT8, DOCK1, ABCG4,
FLI1, KRTAP10-11, DDX25, MTUS1, ACAN, FAM20C, SPSB4, SMCR5, ADCY2, NLRP3, TH, GRAMD1B, ANGPTL2, L3MBTL4, LOC730668, ONECUT1, HMGA2, SLC5A10, CACNG4, CRX, SLC24A4, NECAB2, EYA4, ACSS3, SACK1C,
TUBA3E, GDNF, LEP, ZIC4, PAX5, FLJ45079, ETV3L, MBP, SLC1A3, WBP2NL, CD6, KLHL31, SIRPB2, LMX1B, SIPA1L2, SLC22A11, ST6GAL2, NLRP7, VAT1L, CIROZ, GGTLC2, CCDC40, RSPH10B, NHERF4, MALL,
ASPG, RARRES1, LOC388942, CCKBR, SEPTIN4, POU5F2, FMOD, SLC6A17, SHANK2, UMOD, ARSJ, COL27A1, NPTX2, JPH2, PLA2G10, KRTAP5-3, SLC1A2, ZMAT4, EMX2OS, COL16A1, RAPGEF4, ARSI, DLX6, BDKRB2, CDH6,
CAMK2B, ACTL6B, RUFY4, SLC18A3, LOC100289650, FER1L4, NSG2, GPR149, LOC339803, BARX2, HKDC1, FCAMR, WFDC1, CELSR1, AZGP1, CYP4F22, GPC5, MFAP2, KLK5, SYCE1L, LY6D, PAQR5, GABRA2, CADPS, C1QC,
ATP10B, C1orf115, MGLL, GJA4, VCAN, NR5A2, FAM99A, LOC100422737, SEZ6, SLC12A3, LGI3, GPR148, KRTAP5-8, GPR32, KCNJ10, ELOA3P, HRNR, ITPK1-AS1, KLK3, WDR87, TACSTD2, SLC35F1, MAFB, MYOC, FCRL5,
CXCR1, HGFAC, PDE10A, VSX2, OLIG2, LOC283731, GAS2L2, KLK9, DIPK2B, TRARG1, LRTM2, KRT75, MRGPRF, GLB1L3, GSDMA, DNAH2, OR2C3, DBIL5P2, PCDHAC1, DACT2, SPNS3, CTRB2, OLIG3, OR1K1, WWC1,
KRTAP17-1, JAG1, SPACA4, ADAM28, F2, CDYL2, PSMB11, UPK2, TNC, SLC17A9, NAALADL2, ENPP2, SHROOM4, KCNN2, IRF8, SLC4A4, SYT2, SLC38A11, GALNT17, RNF186, C16orf54, KRTAP10-12, ADAMTS2, CCT8L2, NMNAT2,
TMEM132E, KRTAP10-1, EDN2, COL4A6, IL22RA1, SIGLEC1, AUTS2, FAM131B, SUSD5, FAT4, PLA2G4D, PCBP3, FOXL1, CCDC85A, TRIL, POU5F1P3, ELN, CGNL1, KRT84, RBFOX3, FBLN7, TNFRSF25, IRF5, ZNF831, DSG3,
LRRC55, LGALS7, KRT222, LILRB5, CMTM5, VRTN, OR10H5, ITIH3, RHO, IRX3, HTR3E, FA2H, PDE6A, CCL25, PLA2G2F, CLNK, EFEMP1, CSMD2, VCAM1, CADM3, FBXO40, ACOX2, NHS, FUT6, KRTAP10-10,
ANKS1B, ZNF536, OR10P1, AICDA, GARIN3, SLC36A2, ZNF835, HSD17B2, ELOA2, KANK4, CRIP3, OVOL1, ADCYAP1R1, PDE6C, MYOM3, ADAMTS1, CD177, LOC284632, KRT19P2, CHST8, SCARNA13, FNDC1, VSX1, ADARB2, PADI3,
FAM124A, TDRD10, RTP1, MIXL1, PCDHA2, RAB36, LRP3, CLMB, CFTR, TFEC, KLRD1, OR7G2, MYO1H, GPX2, C10orf67, ALOXE3, MOBP, FOXD4L5, CGB7, FRMPD1, PNMA2, ENPP7, TIMP2, GNLY, CNTN2,
NKX2-5, MYADML, LY9, PCDH11X, TCF21, DPEP3, POTEC, MEGF11, P2RY6, NLRP12, ALDH3B2, RBMS3, KCNA3, GCGR, GPR179, SFRP2, ZBP1, ELSPBP1, KCNK4, RFX4, SLC22A2, SLC14A2, NR1I2, DRGX, GPR152,
CYP8B1, RDH8, HRH2, CDH3, IRX4, SIT1, LAIR1, LAX1, LPO, CD248, KCNE1, AIF1L, MSH4, PRG4, TTLL9, ELF5, GPA33, DMP1, BDH1, ERBB4, SOX2, KRT14, GRM7, HS3ST5, SPON1,
IHO1, NKAIN1, CIMAP1A, CHRNG, PLXNA4, SLC22A16, EPHA1, NRSN1, MRGPRX2, RIMBP2, KCNC1, UNC80, GPR25, CSH2, PLA2G2D, LRRN1, GALNT9, PIK3R5, RHCG, DNAH9, XPNPEP2, KCNA5, SDK1, B3GALT2, GBX1,
OR4D11, CSH1, NRG2, PCDHA4, GRIP2, SLC22A7, SLC30A2, PGLYRP2, FXYD3, TNR, CHI3L1, GOLGA6A, HTR3A, ACSM2A, POU3F4, CALML6, TULP1, CUX2, LIMS2, ENTREP2, ISLR2, PCARE, ADRB3, GREB1L, CCL22,
KIR3DX1, PTPRZ1, LOX, SOX9, ABCC12, ZNF382, AJAP1, SLC22A25, ANKRD36BP2, LOC284798, FLJ42393, EMX1, FFAR3, SEMA5B, DLGAP1, DLGAP2, SLC6A1, C8orf74, SCN2B, AIRE, MOGAT3, HOXB13, CCKAR, ATL1, SFTPB
